Organism: Homo sapiens
Source: CM4AI KOLF21J CRISPRi Gene Perturbation Atlas, Harmonizome

Up-regulated genes (250):
GNA14, TNR, DUOX1, NPIPA9, ADGRD2, MROH8, LRTM3, FOXL1, DDX60L, CATSPER3, TG, PTPRQ, PLLP, CTSW, MYOM3, PTH, GRB7, PTCRA, CFAP299, ERICH3, GCSAML, PDILT, MMEL1, PTGS1, PLA2G4D,
ENPP6, CATSPERH, ZC2HC1B, DDX28, ARPIN, LOC107986837, NAF1, IL17B, PPP1R14D, DGCR6, CEP41, MEIS1, CD48, CCR9, ADAMTSL5, GOLGA8S, LRRC74A, NWD1, IGFBP1, NUDCD2, SLC39A5, GCGR, CFI, HHEX, GOLGA8N,
TSPAN32, ZNF391, FOXG1, DQX1, ADAP2, DMBX1, KCNAB1, UTS2, BTN1A1, POP4, TMSB15C, DES, BMP3, AQP4, TBX1, OR51A4, ACKR2, LY6S, HTRA4, ARMS2, TSHZ1, DSC2, C1QTNF9, KCNA1, CYREN,
HAL, LNX2, H2AC21, LMO7, TAF9B, JCHAIN, RGS8, ZNF487, ENTPD3, CABP4, SPATA3, ECM1, EMILIN1, GALNT15, LPO, LOC124905976, AVPR2, ADGB, SMIM45, MZB1, RPS27, FOXS1, ERICH6B, DUSP6, H4C15,
CHRND, RNASEL, ANKRD63, SLC37A3, MNX1, RIIAD1, SLC17A3, NWD2, TNFSF15, RBBP8NL, ZXDC, TMEM229A, FAM86B2, EFCAB9, KCNK7, WT1, MS4A12, CCDC152, DGAT2L6, MFAP4, IFNE, AGR2, ANKRD13D, TAFA4, MYL11,
CCDC126, EML4, TMEM275, MIS18A, LURAP1L, A3GALT2, ZIC2, DPH5, NOTCH2NLB, ANGPTL8, SAXO6, AANAT, KCNC2, DEPP1, SLC22A11, TSNAXIP1, GOLGA8M, FCN3, SCAND1, SPDYE11, SERINC2, CPLANE2, MGP, SCRT2, PHACTR3,
EDAR, MUC22, PKP1, VWC2L, TBC1D26, SMPX, TNS4, CYBB, HMX2, RBM24, GOLGA6L26, FAM81B, NFE2, POU4F1, NUP98, SUN3, DOK7, RGPD3, CD226, SLC9C2, FAM167A, IGLON5, PRG2, WFDC9, DLX3,
SH3TC1, RORC, TLR8, PRH2, TM4SF20, RAB7B, VAV1, RLN1, IRX1, BICD2, CXCL16, KLHL35, EBF2, SKOR1, ICAM1, NLRC3, GOLGA6C, SCART1, PCDH8, LOXL4, NICOL1, ABLIM3, RSPO1, MBLAC1, CCDC198,
PNLIPRP1, ELOA2, MRPS15, C22orf42, SOST, MYH13, RSPH10B2, SLITRK5, OCSTAMP, LST1, ZNF28, TBX15, TMPRSS11F, POU2AF1, C8orf48, OR56A1, IRF4, PLEKHG2, ZNF446, BAK1, IRX2, PRR18, SYTL4, IGFL2, RLBP1,
COMP, TTLL13, RALGAPA1, ERAP2, EHF, USP22, PBOV1, SCML4, ANKRD34A, AMPD1, CACNG2, F5, SCRG1, RSPH10B, SPAG6, KCNE2, YBX2, VWA3B, NTSR1, DRC7, ROBO4, OR2J3, PLEKHO2, PAX9, SLC9A1

Silenced gene: CDC42SE2
